# glipizide DB01067 mouse GSE2431 sample 2749

Organism: Mus musculus
Source: Enrichr library Drug Perturbations from GEO
Set type: genes differentially expressed after treatment with a drug or compound
Resource: http://www.ncbi.nlm.nih.gov/geo/

Up-regulated or higher (262):
Actb, Actr3, Adk, Afm, Agt, Ahcy, Ahsg, Akap9, Ang, Anpep, Apba3, Apcs, Apoa1, Apoa5, Apob, Apoc1, Apoe, Apoh, Arf1, Arf5, Arl1, Asgr1, Atf5, Atp1a1, B2m,
B4galnt1, Bag3, Bsg, Btf3, C1qa, C1qc, C8g, Cct7, Cd5l, Cd74, Cdo1, Cebpa, Cebpb, Ces1c, Ces3a, Cfh, Cfhr1, Cfl1, Cflar, Clec4f, Cnpy2, Cp, Csad, Ctsd, Ctsh,
Ctss, Ctsz, Cxcl1, Cpn1, Cyp1a2, Cyp2b13, Cyp2c67, Cyp2c70, Cyp2d10, Cyp2e1, Cyp3a11, Cyp3a16, Dcn, Ddx6, Dhrs1, Dscaml1, Eef1a1, Eef1d, Eef2, Eif4ebp2, Elob, Eng, Errfi1, F12, F2,
F5, Fgg, Fkbp2, Fmo3, Foxq1, Ftl1-ps2, G0s2, Gabarap, Ganab, Gclm, Rgs16, Gjb1, Gjb2, Gm11353, GM19558, Gm4354, Gm6570, Gne, Grb7, Gstm1, Gstm3, Gstp1, H2-Aa, H2-T13, H2az1,
H6pd, Hamp, Hgfac, Hint1, Hk1, Hmgcs2, Hp, Hsd17b8, Hsp90aa1, Hsp90ab1, Hspa1b, Hspa5, Hspa8, Hsph1, Id2, Il6ra, Itih1, Itih3, Itih4, Itpkb, Kdelr1, Laptm4a, Lcat, Ldha, Lipa,
LOC100048884, LOC674800, Lrg1, Lrp1, Ltbr, Macf1, Manf, Mbl2, Mettl26, Mir686, Mt1, Psap, Mug3-ps, Mup3, Mup4, Mup5, Mup7, Mxd4, Ndrg2, Ndufs2, Nr1h3, Nr2f6, Nrp1, Nucleolin, Pah,
Pcbp2, Pdia3, Pdia4, Pemt, Pex11a, Phlda1, Pipox, Pla2g12a, Plg, Rbp4, Ppara, Ppia, Prdx6, Proc, Prodh2, Psma3, Ptma, Pzp2, Qdpr, Rab24, Rabac1, Rack1, Rdh7, Rgn, Rnase4,
Rnasek, Zfp36, Rpl10, Rpl10a, Rpl13, Rpl19, Rpl22l1, Rpl27a, Rpl27a-ps4, Rpl28, Rpl34, Rpl36, Rpl37, Rpl37a, Rpl41, Rpl5, Rpl6, Rpl7a, Rpl8, Rplp0, Rplp1, Rps10, Rps11, Rps15a, Rps16-ps2,
Rps17, Rps18-ps6, Rps23, Rps24, Rps26, Rps27a, Rps27rt, Rps28, Rps3, Rps3a1, Rps5, Rpsa-ps10, Saa3, Sdc4, Sec61b, Serinc3, Serpina10, Serpina12, Serpina1a, Serpina1b, Serpinc1, Skic8, Skp1, Slc22a1, Mup1,
Slc27a5, Slc3a2, Slc6a13, Snd1, Socs2, Stard10, Sult2a2, Sumo3, Surf4, Tfr2, Tgtp1, Timm13, Tle5, Tmed2, Tmem176a, Tmem176b, Tmem205, Tmsb4x, Tpt1, Tradd, Tram1, Trp53inp2, Tspan12, Tspan31, Ttr,
Tubb5, Txnip, Uqcrc1, Vamp8, Vkorc1, Vps72, Vtn, Wdr5, Wfdc21, Xbp1, Zfand6, Zfpm1

Down-regulated or lower (338):
0610005C13Rik Aadac Aass Abcc3 Abcd3 Abhd16a Acaa1a Acaa1b Acaa2 Acadm Aco2 Acox1 Acsl1 Acta1 Actg1 Adh5 Ak2 Akr1a1 Akr1c13 Alad Alas1 Aldh1a1 Aldh1a7 Aldh3a2 Aldh7a1
Aldh9a1 Aldoa Ambp Apoa4 Apoc2 Aqp9 Arg1 Arl6ip1 Atox1 Atp2a1 Atp5c1-ps Atp5f1a Atp5f1c Atp5mk Atp5po Baat BC004004 BC026585 Bcl6 Bhmt Bhmt2 Bkgd Ca3 Cat Ccl9
Cd164 Cd1d1 Cd1d2 Cd59a Cd81 Ces1d Ces1g Chchd10 Chpt1 Cideb Cisd1 Cmbl Copa Cox6a1 Cox6a2 Cox6c Cox7a2 Cox7b Cox7c Cps1 Cpt1a Cryz Csf1r-ps Csnk2b Cstb
Scp2 Ctsl Cyb5a Cyb5r3 Cyc1 Cyp2a12 Cyp2a5 Cyp2b10 Cyp2b9 Cyp2c39 Cyp2c50 Cyp2d26 Cyp2f2 Cyp3a13 Cyp3a25 Cyp4a10 Cyp4a12b Cyp4a14 Cyp4v3 Cyp8b1 Dbi Ddc Ddt Decr1 Dhrs7
Dmgdh Dnaaf10 Dnaja1 Dnaja3 Dstn Dusp2 Ece1 Ech1 Eci1 Ehhadh Ei24 Eif3g Elovl2 Elovl5 Enpp2 Entpd5 Ephx1 Erdr1x Esd Etfdh Ethe1 Fabp2 Fam107b Fbp1 Fdx1
Fga Fggy Fmo5 Fpgs Gapdh Gatd3a Gcdh Gdi2 Ghitm Ghr Gldc Gm15772 Gm4983 Gm9222 Gnmt Gpr50 Gpx4 Grhpr Gsta2 Gsta3 Gstk1 Gstz1 H2-D1 H2-K1 H2-K2
H2-L H2-Q10 H2-Q2 H3c14 H3f3b Hadh Hadhb Hal Hba-a2 Hbb-b2 Hgd Hgs Higd2a Hmgcl Hmgn1 Hnf4a Hpgd Hpn Hsd11b1 Hsd17b10 Hsd17b11 Hsd17b12 Hsd17b4 Hsd3b7 Hspe1
Ifit1 Ifitm3 Igfbp2 Iigp1 Inca1 Inhbc Inmt Irf7 Irf9 Itgb1 Itih2 Ivd Jund Kng1 Krt18 Krt8 Lamp2 Dld Lgals1 Lgals3bp Lgals9 LOC100504882 Lonp2 Ly6c1 Ly6e
Lypla1 Mcrip1 Mdh2 Mfge8 Mia2 Mia3 Morf4l1 Mrps17 Mt2 Mt3 Mtx1 Mug1 Mug2 Myh1 Myl12b Nat8f1 Ndufa7 Ndufa9 Ndufb3 Ndufb5 Ndufb8 Ndufb9 Ndufs1 Ndufs6 Ndufv1
Nherf1 Nipsnap1 Nnt Nr1h4 Nr1i3 Hrg Nudt19 Nudt4 Oat Or13j1 Orm1 Orm2 Ormdl2 Papss2 Pcbd1 Pck1 Pctp Pcyox1 Pdcd4 Perp Pgk1 Pgm2 Pgrmc1 Phpt1 Phyh
Pla2g6 Plin2 Plk3 Pls3 Pon1 Ppa1 Ppp6r3 Prnp Ptp4a1 Pttg1ip Raet1a Rarres2 Rbfox2 Rdh16 Reep6 Retreg1 Retsat Rnaset2a Rnf167 Rps6 Rtn4 S100a10 Sar1b Sardh Sat1
Sbds Scarb1 Scd1 Scx Sdhb Sdhc Selenof Sephs2 Serpina1e Serpina3c Serpina3m Serpina3n Serpina6 Serpinf1 Sfxn1 Sh3bp1 Shisa5 Slc10a1 Slc25a15 Slc25a17 Slc25a20 Slc25a4 Slc27a2 Slc2a2 Slc35d1
Slc38a4 Slc7a2 Smpd1 Snrpb Snx9 Sod1 Sptssa Sqstm1 Suclg2 Svil Tdo2 Thrsp Timm23 Tlcd4 Tmem234 Tmem38b Tmem97 Tpi1 Tpmt Tspo Tymp Ubb Ubc Ugdh Ugt1a10
Uox Upp2 Uqcc1 Uqcr10 Uqcrb Uqcrh Uqcrq Vnn1 Vnn3 Ywhag Ywhaz Zfp36l1 Zwint

Study: GSE2431
